# CPC006 PC3 24H-wortmannin-10.0

Organism: Homo sapiens
Source: Enrichr library LINCS L1000 Chem Pert
Set type: genes differentially expressed after treatment with a drug or compound
Resource: https://clue.io/

Up-regulated or higher (182):
CRY2, EHMT1, GALNT10, PPP1CA, NVL, PNP, CNOT8, CASKIN2, TP53, LONP2, ATP2A3, CALHM2, EXD3, SPAG7, HUNK, DMRT1, CLASP2, CTAGE11P, ELP4, BABAM2, ANXA2P2, EYA2, ALDH9A1, FAM184A, ACTL7A,
ANXA2P1, AP3S2, ACO2, EID1, AKAP13, DMPK, ATP1B1, ASPN, CTNNAL1, SMAD3, ADD3, APOBR, HFE, CAPN10, AMHR2, CRYZ, GAR1, CASP10, PPP2R5B, ASMT, CCNA2, LINC00472, CA4, BEX4, ENPP1,
ERG28, MRM2, BLCAP, PKP3, NPHP4, SLC25A46, PRR14, ALOX5AP, ARID1A, GCLC, CAV2, CD4, MFNG, FZD9, DEFB1, CDH2, DPT, PRDM5, BRD3OS, CNOT3, RAE1, EDA, BTN2A1, NRSN2, ATXN2L,
MARS1, CGREF1, IFI44L, CDC14B, JPT2, TAF1A, AOX1, DENR, ASCL3, CHAC1, HSPG2, EI24, ATF2, ARID4B, CAV1, DHX38, ANK1, ENTREP3, CACNA1I, ARHGEF17, AFF1, ALG12, APOE, JAG2, IGF1R,
IDUA, DHX9, COPS8, GABBR2, FUBP1, MISP, ATXN1, LSM14A, ADM, ALDH1L1, CLN5, CD63, QKI, GGCX, B4GALT1, FBXO11, GPR161, ADAP1, COMMD4, CACNB2, ECHDC2, CRYGB, HDAC6, BHLHE40, CAPN1,
EBP, PROM1, CALU, ALDOA, RETREG2, LINC03124, LMO4, RELB, SHC1, DST, AKR1C1, PHKB, ASF1B, AK2, SYNRG, KIAA0894, CLEC1B, CLIP1, CASP6, BAZ2B, CAPRIN1, CYP2A7P1, YME1L1, ADAMTS7, INTS3,
AMDHD2, GAPDH, CD47, KLK13, PLCB3, DDX47, PRAF2, NRTN, IFRD1, MAPRE3, APEH, HOXB8, NNT, GRIK1, ADA, ARF4, ZNF148, G3BP2, GNA11, BEGAIN, EIF1AX, CAPN6, AURKB, KLHL9, DUSP22,
GRM4, REEP5, CHODL, TCP11L1, H2BC8, DDX4, RSU1

Down-regulated or lower (183):
DCAKD, FKBP15, TRAM2, APAF1, DLX4, CADM4, GAP43, ATP5MJ, RPN1, CABIN1, ZSCAN12, AMBRA1, ARHGDIB, PSME2, ANXA5, FGF18, COASY, ASB1, CDC6, GNAS, CDH18, EGFR, ZNF783, HAMP, RNMT,
GNB3, BZW1, APC, H2BC5, TFDP1, H2AZ2, ATP8B4, DTNB, GPLD1, ERI2, ARMC8, CHAF1B, AURKA, ICMT, CYP2D6, ANKHD1, HAL, BCL2L1, FAM215A, FXR1, GFI1B, CDC16, CHRNA4, CD84, GK,
ARL1, IL1B, C6orf47, FLJ11292, CALML4, FUT2, CNIH1, CD86, GTF2A1, ACTR5, TIMM17B, ASTN1, ANKLE2, CENPA, GRN, GABRA5, CD47, ZC2HC1C, ANKRD36BP2, CFLAR, COA1, IKBKE, H2AC8, EED, FGFR2,
CAMK2G, PTPRC, CYP1A1, AMZ2, ELMO1, JMJD6, BACH1, GGTLC2, RRP12, CETP, ARHGEF40, CLDN9, FXYD3, ADSS2, B4GALT7, ANKRD12, EPHA4, DDR1, GUCY1A2, CDYL, LSR, DNAJC1, WASF3, ADAM5, CES3,
NENF, SINHCAF, CASK, ACOT13, FRAT2, ITGB5, SACK1E, SH3BP5, ZSCAN16, BABAM2, BCL6, HMGCS1, MBTPS1, SMC4, FRAT1, COL4A6, GMPR2, GUCA2B, APPBP2, ZNF79, CDC42EP3, FERMT2, MAOB, CCND2, MYL9,
APP, STAT5B, ATP6V1D, AMD1, AMH, CCNF, KIFBP, ANKRA2, FOLH1, ARSB, H2AC4, EIF4G1, ZNHIT2, ASNS, ACTB, ALAD, ADH5, ATG4B, FUBP1, ARHGAP26, DEGS1, LAGE3, BTN3A1, ALOX12B, GABRG2,
H2BC9, GPER1, GNB2, DHRS11, ALOX12, H2AC6, DAXX, GPX7, ZNHIT6, CPNE6, APC2, MSH6, COL5A1, ANKRD27, CXADR, HROB, CDKL5, GOLGA7, UBE3B, GDF2, GMIP, INTS15, OXCT1, PRUNE1, BBS4,
GUCY1B1, CIAO3, EIF3H, GPATCH3, ANXA3, DUSP3, GRK3, DBN1
